# Procainamide (hydrochloride)_CFPAC-1

Organism: Homo sapiens
Source: Harmonizome dataset Tahoe Therapeutics Tahoe 100M Perturbation Atlas
Set type: drug perturbation
Association: gene-drug perturbation associations by differential expression of gene following drug perturbation
Measurement: gene expression by RNA-seq

Procainamide (hydrochloride) perturbation in CFPAC-1 cell line (Tahoe Therapeutics)

Increased expression (100):
AKAP12, MT2A, B2M, PTMA, HSP90AA1, POTEF, IFI27, LAMB3, ENO1, KRT19, NAMPT, HSP90AB1, NDRG1, S100A6, FAM13A, MMP7, TMSB10, GAPDH, ISG15, FOSL1, TOP2A, CALM2, APOL1, ZFP36L1, VEGFA,
RPS8, PLAT, CNRIP1, ITGB1, HMGA1, RPL23, MEF2A, NUCKS1, TXNIP, MCL1, ERO1A, UBA6, MAP4K4, FUT8, IGFBP3, TSC22D2, VIM, HILPDA, TPT1, SERPINA1, S100A10, DDIT4, RIOK3, CSTB, IFI6,
FLNB, ITGA6, GPRC5A, ASPH, PTPN12, BNIP3, LAMA4, TAGLN2, PRRC2C, LY6E, WSB1, PLAUR, NPM1, KTN1, RBPJ, CCNY, SERPINB1, ESYT2, TM4SF1, RPS19, RPS6, KMT2E, FAM162A, ZMYND8, EZR,
HNRNPU, PCBP2, UGCG, LMNA, LCN2, CD47, JUP, IFITM1, PTPN14, MSN, FTL, TPM4, NPEPPS, CTNNA1, S100A11, MYADM, SPATS2L, ITGA2, RPL37A, VEZT, ACTG1, TNIP1, HNRNPA1, RPS12, ARPC2

Decreased expression (100):
- HSPA5 (heat shock protein family A (Hsp70) member 5)
- CD55 (CD55 molecule (Cromer blood group))
- SAMD4A (sterile alpha motif domain containing 4A)
- ABL2 (ABL proto-oncogene 2, non-receptor tyrosine kinase)
- APP (amyloid beta precursor protein)
- LOC112694756 (uncharaterized LOC112694756)
- PHF3 (PHD finger protein 3)
- BICC1 (BicC family RNA binding protein 1)
- ZSWIM6 (zinc finger SWIM-type containing 6)
- NABP1 (nucleic acid binding protein 1)
- SPTBN1 (spectrin beta, non-erythrocytic 1)
- SEMA4B (semaphorin 4B)
- ARHGAP5 (Rho GTPase activating protein 5)
- MYO1E (myosin IE)
- RUNX1 (RUNX family transcription factor 1)
- AHNAK (AHNAK nucleoprotein)
- ANXA2 (annexin A2)
- HERC4 (HECT and RLD domain containing E3 ubiquitin protein ligase 4)
- TRIO (trio Rho guanine nucleotide exchange factor)
- SEMA3C (semaphorin 3C)
- SYNRG (synergin gamma)
- GFPT1 (glutamine--fructose-6-phosphate transaminase 1)
- TTC3 (tetratricopeptide repeat domain 3)
- HLA-C (major histocompatibility complex, class I, C)
- SYNE2 (spectrin repeat containing nuclear envelope protein 2)
- MUC4 (mucin 4, cell surface associated)
- INTS6 (integrator complex subunit 6)
- TJP1 (tight junction protein 1)
- AFF4 (ALF transcription elongation factor 4)
- SLC5A3 (solute carrier family 5 member 3)
- NHS (NHS actin remodeling regulator)
- UGDH (UDP-glucose 6-dehydrogenase)
- DYNC1H1 (dynein cytoplasmic 1 heavy chain 1)
- DST (dystonin)
- FNIP1 (folliculin interacting protein 1)
- EXT1 (exostosin glycosyltransferase 1)
- LMO7 (LIM domain 7)
- MYOF (myoferlin)
- SP100 (SP100 nuclear body protein)
- LARP4B (La ribonucleoprotein 4B)
- OSMR (oncostatin M receptor)
- ARIH1 (ariadne RBR E3 ubiquitin protein ligase 1)
- HDLBP (high density lipoprotein binding protein)
- AHNAK2 (AHNAK nucleoprotein 2)
- CANX (calnexin)
- NEDD4L (NEDD4 like E3 ubiquitin protein ligase)
- RERE (arginine-glutamic acid dipeptide repeats)
- EFNA5 (ephrin A5)
- ARB2A (ARB2 cotranscriptional regulator A)
- RNF213 (ring finger protein 213)
- GNB1 (G protein subunit beta 1)
- ALCAM (activated leukocyte cell adhesion molecule)
- BACE2 (beta-secretase 2)
- RBM47 (RNA binding motif protein 47)
- TFPI (tissue factor pathway inhibitor)
- CLTC (clathrin heavy chain)
- KYNU (kynureninase)
- PATJ (PATJ crumbs cell polarity complex component)
- RIMKLB (ribosomal modification protein rimK like family member B)
- LRBA (LPS responsive beige-like anchor protein)
- VCL (vinculin)
- HKDC1 (hexokinase domain containing 1)
- ERN1 (endoplasmic reticulum to nucleus signaling 1)
- SPAG9 (sperm associated antigen 9)
- POLR2A (RNA polymerase II subunit A)
- PRKCA (protein kinase C alpha)
- ANKRD17 (ankyrin repeat domain 17)
- USP53 (ubiquitin specific peptidase 53)
- IGF2BP2 (insulin like growth factor 2 mRNA binding protein 2)
- UBASH3B (ubiquitin associated and SH3 domain containing B)
- RPL4 (ribosomal protein L4)
- CRIM1 (cysteine rich transmembrane BMP regulator 1)
- NTN4 (netrin 4)
- ARF1 (ARF GTPase 1)
- TEAD1 (TEA domain transcription factor 1)
- SUPT3H (SPT3 homolog, SAGA and STAGA complex component)
- SMURF2 (SMAD specific E3 ubiquitin protein ligase 2)
- SLC38A2 (solute carrier family 38 member 2)
- MUC16 (mucin 16, cell surface associated)
- GPHN (gephyrin)
- SLC12A6 (solute carrier family 12 member 6)
- NRP1 (neuropilin 1)
- BTBD9 (BTB domain containing 9)
- CPEB4 (cytoplasmic polyadenylation element binding protein 4)
- HIVEP2 (HIVEP zinc finger 2)
- ITGA3 (integrin subunit alpha 3)
- MCU (mitochondrial calcium uniporter)
- SEL1L (SEL1L adaptor subunit of SYVN1 ubiquitin ligase)
- CDK12 (cyclin dependent kinase 12)
- PLEC (plectin)
- PCNX4 (pecanex 4)
- TBL1XR1 (TBL1X/Y related 1)
- FUS (FUS DNA/RNA binding protein)
- F3 (coagulation factor III, tissue factor)
- TBC1D22A (TBC1 domain family member 22A)
- SMYD3 (SET and MYND domain containing 3)
- MON2 (MON2 regulator of endosome-to-Golgi trafficking)
- EPAS1 (endothelial PAS domain protein 1)
- NRG3 (neuregulin 3)
- RTN3 (reticulon 3)
